Organism: Homo sapiens
Source: Enrichr library RNAseq Automatic GEO Signatures Human
Set type: genes differentially expressed between conditions of a GEO RNA-seq study

Up-regulated or higher (250):
DIPK1B, COLEC12, NOD1, LIMS1, CRIP2, COL15A1, FLT1, CD93, PON2, HECW2, RHOC, ARHGAP31, MMP14, ETS1, RB1, DOCK4, ENC1, SH2D3C, TCF4, SP6, DOCK6, PECAM1, CD34, EMP1, SLFN5,
SMTN, FNDC3B, RAB3D, PLOD1, TSPAN15, CAVIN1, MGST2, FLI1, EGFL7, IGFBP3, DIPK2B, XPNPEP1, STAB1, ARHGEF15, DUSP5, DNAAF9, ITGB1, PTPRE, PHC2, MBNL2, PTPRB, FLT4, LDB2, HID1, ETS2,
RASIP1, CDK17, MMRN2, HIP1R, CD99L2, CPNE2, GNAI1, PTP4A3, WWTR1, GNG2, NPDC1, ELOVL1, TRPV2, PROS1, DISC1, CFLAR, PLK2, PREX1, ZEB1, ABHD17A, S1PR1, PCDH17, AFAP1L1, THSD1, CDC42EP2,
ELF4, PLEKHG1, EFEMP2, TNFRSF10D, TIE1, KCTD20, S100A11, LIMCH1, FAM171A1, COLGALT1, DCBLD1, TOR4A, NOL4L, TNFAIP1, BCAP29, FZD4, CXCR4, SIPA1L2, MMP2, CDC42EP1, DYSF, RASGRP3, RP2, GNG11, DOCK9,
PCDH12, GIPC3, DENND3, ARHGAP18, PARVA, LAMA4, RAPGEF2, PKIG, PDE4D, PGF, UBE2J1, EFNB2, CD40, PAM, SNRK, KALRN, LRP10, ANGPT2, RCSD1, ITGA9, S100A16, VIM, MTSS1, GRK5, MAST4,
HDAC7, SHROOM4, ITGA5, CAPN2, NID2, EDEM1, COL6A2, PRKCH, DYRK4, ARHGAP29, BMP1, CDH13, ACE, KITLG, HHEX, LMO2, SFXN3, KIFAP3, SPTBN5, CDYL2, IL6ST, LXN, JCAD, VAV3, F2R,
CHST1, ITPKB, IGFBP4, RGS3, HLA-E, HPGD, KLF3, TSPAN13, PDGFD, BMERB1, STK10, PPP1R18, GALNT18, DLL4, FRMD8, NRP1, ADGRA2, MAP7D1, QPCT, EOGT, ECSCR, IL17RA, NOS3, ITPRIPL2, LIX1L,
LPL, CEMIP2, FKBP9, PLVAP, CDH11, ESM1, LGALS8, PPP1R16B, RGS5, MCAM, C5orf24, CDH5, CTSB, MAPK11, TMEM65, CD99, PEA15, SULF2, NOX4, GSN, FAM107B, KDR, ASAP2, PLXND1, ELK3,
SPARC, ITGA4, ESAM, ECE1, CHST15, SCARF1, LRRC4, ADAM15, LRRC8C, RASSF2, RHOB, ARPC1B, SETD7, MEF2C, ANTXR2, TSPAN9, NIBAN2, ADAM19, PMP22, PPM1F, SIPA1, IL13RA1, NID1, TSPAN18, JAK1,
CAVIN3, MAGED2, PRCP, TNS2, F2RL2, TIMP1, VAMP3, PHLDA1, KLHL5, JAM3, S100A6, PDE8A, SNX14, SEC14L1, ACVRL1, PRSS23, ACOT9, TMC6, ADGRL4, TMOD2, COL5A2, HEY1, SMAGP, TIPE1, RALB

Down-regulated or lower (250):
SNRPN, SPECC1, GPR176, FAM131B, TMEM47, CHRDL1, GRTP1, SMO, BST2, FHL1, PARD6B, COA7, PLP1, CADPS2, SLC38A4, ESRP1, TSSC2, FGFBP3, ZIC2, EEF1A2, ZNF398, CYP26A1, DCLK1, TOP1MT, VAT1L,
RGMA, TXLNG, ALPL, IRX2, TC2N, KCNK12, WWC1, GALNT17, RCOR2, ARHGAP42, FRAT2, ZNF649, TNFRSF8, PDZD4, APELA, EPCAM, POU5F1, GLI1, SPINT1, CALB1, DPPA4, MYH14, BEND4, ZNF483, PLEKHG4B,
SYN3, GDPD2, RP5-862P8.2, NSUN7, DPYSL5, FGFR4, ASS1, MFGE8, UGP2, HSD17B4, PCSK9, ANOS1, SPINT2, SALL2, PLEKHA4, PTPRS, ASNS, CLU, SHISA2, PRKCB, PAQR5, ECEL1, TPD52, HLA-DPB2, ELF3,
PTBP2, LSR, CXADR, NR6A1, NELL2, LIN28B, PROM1, OTX2, PXYLP1, PTGIS, PBX1, ADGRG2, UGT8, RABGAP1L, TRIM24, DPYSL3, ERBB2, MAP7, SACK1F, SLC7A8, CDH3, LGALS3BP, CDCA7L, ZNF721, ERBB3,
CCDC169, TERF1, SOX2, CA14, PRDM14, ZNF616, ZNF397, NKAIN1, PCNX2, TSPAN33, LRRN1, OSBPL1A, ZNF589, KIF1A, PTPRZ1, VRTN, LRAT, ETV1, SCGB3A2, ZNF770, ZNF525, ZSCAN10, LRRK1, ARHGEF25, JARID2,
CNKSR2, TTLL12, CXCL12, RIMS4, FAM169A, TUB, GPM6B, SERPINF1, PACSIN3, GPR153, ENAH, CEBPZ, EPHB2, SP4, AASS, B4GALT4, PPP2R2B, ADCY2, CA11, PAIP2B, TMEM132D, PIM2, ARHGEF19, AIF1L, TTYH1,
LRIG1, PMEL, NMRK2, BAIAP2L1, MID1IP1, IFITM1, GPC4, HLTF, SEPTIN3, FGFR2, ALDH6A1, UNC5D, LARGE2, GABRB3, PPM1B, CRABP1, B3GALT1, SCNN1A, USP44, GLDC, OGDHL, VASH2, GRHL2, PMAIP1, PRSS8,
SHISA3, PATJ, TMEM64, RND2, BEND3, GLB1L3, BNC2, SFRP2, MAL2, TEF, DNMT3B, LAD1, PRKCZ, SLC7A3, CRIPTO, CD200, EPHA1, FZD7, GRPR, SMPDL3B, CHST6, RARRES2, PHC1, RIMS3, CRABP2,
WASF3, RP11-10O17.1, TMEM132B, THBS4, TFDP2, ATP1A2, FGF2, MYCN, CD24, JADE1, SIRT1, ZNF121, KLHL23, PSIP1, DLG3, C13orf42, ROR1, SEPHS1, TDRP, MTA3, PKDCC, CAMKV, FOXH1, NKX1-2, CKB,
PLCH1, SDC2, GRB7, NANOG, B3GNT7, ZIC3, CLDN6, AP1M2, DMKN, LITAF, DDR1, IMPA2, SACK1G, FZD5, ERVMER34-1, SCG5, EARS2, SYT6, STK26, SALL3, QPRT, ZIC5, RAB11FIP4, CNMD, PAK1

Set: Laminin-Guided Highly Efficient Commitment GSE85782 2
Study: GSE85782
